Organism: Homo sapiens
Source: Enrichr library LINCS L1000 Chem Pert
Set type: genes differentially expressed after treatment with a drug or compound
Resource: https://clue.io/

Up-regulated or higher (61):
- AASS (aminoadipate-semialdehyde synthase)
- ANK2 (ankyrin 2)
- APOOL (apolipoprotein O like)
- BAZ2A (bromodomain adjacent to zinc finger domain 2A)
- BMAL1 (basic helix-loop-helix ARNT like 1)
- CA12 (carbonic anhydrase 12)
- CCL5 (C-C motif chemokine ligand 5)
- CCND2 (cyclin D2)
- CDC42EP1 (CDC42 effector protein 1)
- CDK19 (cyclin dependent kinase 19)
- CFAP68 (cilia and flagella associated protein 68)
- CLCNKB (chloride voltage-gated channel Kb)
- CLDN18 (claudin 18)
- CTSE (cathepsin E)
- DICER1 (dicer 1, ribonuclease III)
- EDEM1 (ER degradation enhancing alpha-mannosidase like protein 1)
- EPS8 (EGFR pathway substrate 8, signaling adaptor)
- FAM234B (family with sequence similarity 234 member B)
- FGFR3 (fibroblast growth factor receptor 3)
- FMO2 (flavin containing dimethylaniline monoxygenase 2)
- GATA2 (GATA binding protein 2)
- GPRASP3 (G protein-coupled receptor associated sorting protein family member 3)
- H2BC5 (H2B clustered histone 5)
- HSPA13 (heat shock protein family A (Hsp70) member 13)
- HTR3A (5-hydroxytryptamine receptor 3A)
- HUNK (hormonally up-regulated Neu-associated kinase)
- IFNA14 (interferon alpha 14)
- ISL1 (ISL LIM homeobox 1)
- ITM2B (integral membrane protein 2B)
- ITPR1 (inositol 1,4,5-trisphosphate receptor type 1)
- JAG1 (jagged canonical Notch ligand 1)
- KCND3 (potassium voltage-gated channel subfamily D member 3)
- KCNK7 (potassium two pore domain channel subfamily K member 7)
- KHDRBS3 (KH RNA binding domain containing, signal transduction associated 3)
- KLHL22 (kelch like family member 22)
- KNG1 (kininogen 1)
- KPNA6 (karyopherin subunit alpha 6)
- KPNB1 (karyopherin subunit beta 1)
- LHCGR (luteinizing hormone/choriogonadotropin receptor)
- LRPAP1 (LDL receptor related protein associated protein 1)
- MSX1 (msh homeobox 1)
- NHLRC2 (NHL repeat containing 2)
- NPBWR2 (neuropeptides B and W receptor 2)
- NPHP4 (nephrocystin 4)
- NPM1 (nucleophosmin 1)
- NRG1 (neuregulin 1)
- NUCB2 (nucleobindin 2)
- NUMA1 (nuclear mitotic apparatus protein 1)
- PEA15 (proliferation and apoptosis adaptor protein 15)
- PLXNB2 (plexin B2)
- PLXNC1 (plexin C1)
- PODNL1 (podocan like 1)
- POU4F3 (POU class 4 homeobox 3)
- PPP1R7 (protein phosphatase 1 regulatory subunit 7)
- PRDM2 (PR/SET domain 2)
- PROM1 (prominin 1)
- PWP1 (PWP1 homolog, endonuclein)
- TDRD3 (tudor domain containing 3)
- TM4SF1 (transmembrane 4 L six family member 1)
- ZNF329 (zinc finger protein 329)
- ZNF365 (zinc finger protein 365)

Down-regulated or lower (28):
- CYP2A7 (cytochrome P450 family 2 subfamily A member 7)
- TLR4 (toll like receptor 4)
- ARL2BP (ARF like GTPase 2 binding protein)
- TCF12 (transcription factor 12)
- SH3BP5 (SH3 domain binding protein 5)
- DSP (desmoplakin)
- OGFOD2 (2-oxoglutarate and iron dependent oxygenase domain containing 2)
- PSMD4 (proteasome 26S subunit ubiquitin receptor, non-ATPase 4)
- CDH4 (cadherin 4)
- ELK4 (ETS transcription factor ELK4)
- DNAJC9 (DnaJ heat shock protein family (Hsp40) member C9)
- TIMELESS (timeless circadian regulator)
- ANO10 (anoctamin 10)
- B9D2 (B9 domain containing 2)
- ATAD2 (ATPase family AAA domain containing 2)
- CALCB (calcitonin related polypeptide beta)
- LYRM1 (LYR motif containing 1)
- USP14 (ubiquitin specific peptidase 14)
- ATP8B2 (ATPase phospholipid transporting 8B2)
- BBS4 (Bardet-Biedl syndrome 4)
- CREB1 (cAMP responsive element binding protein 1)
- CDT1 (chromatin licensing and DNA replication factor 1)
- FRS2 (fibroblast growth factor receptor substrate 2)
- CDC14B (cell division cycle 14B)
- CCDC22 (CCC complex scaffolding subunit CCDC22)
- ATXN1 (ataxin 1)
- ARHGAP35 (Rho GTPase activating protein 35)
- SKIC2 (SKI2 subunit of superkiller complex)

Gene set: CPC019 HCC515 6H-BRD-K23282736-10.0
